Gene list: 18β-Glycyrrhetinic acid_NCI-H596
Species: Homo sapiens
Database: Harmonizome dataset Tahoe Therapeutics Tahoe 100M Perturbation Atlas
Description: 18β-Glycyrrhetinic acid perturbation in NCI-H596 cell line (Tahoe Therapeutics)
Set type: drug perturbation
Association: gene-drug perturbation associations by differential expression of gene following drug perturbation
Measurement: gene expression by RNA-seq

Increased expression (99):
HMGA2, SEMA3C, ANKRD12, EGFR, SLTM, SEMA3A, HDAC9, PCDH7, ELL2, SIPA1L3, PRELID2, PAPSS2, NDRG1, RAD51B, MYO1E, CCSER1, PLOD2, CYP1B1, GBE1, HERC4, NUCKS1, THSD4, TMEM165, SETX, NALF1,
JARID2, PHLDB2, NAMPT, CD44, IMMP2L, ZFAND3, B2M, LRBA, INTS6, STC1, CCNI, SPAG9, NFAT5, DIAPH2, PTK2, GNB1, OSMR, MAP1B, MMAB, HM13, AKT3, SBF2, GRB10, NEDD4L, AKAP12,
KMT2C, PDE4D, EFNA5, EXT1, COL6A1, MED13L, ADAM10, MKLN1, MED13, ATXN1, RUNX1, FLNB, ANXA2, PKM, ESYT2, NF1, GSK3B, LOXL2, ENO1, ADAMTS6, CUX1, HSP90AB1, PDE10A, DSCAM, NAV1,
ERO1A, UBE2E2, LMO7, MAML3, SPTBN1, USP34, PITPNC1, DST, WDFY3, REV3L, DLG1, ZBTB20, TOR1AIP2, RABGEF1, HLA-B, FNDC3B, NRXN3, EIF4G3, SLC38A1, COL6A3, MT2A, GOLGA4, ITGA2, P4HA1

Decreased expression (91):
- GAPDH (glyceraldehyde-3-phosphate dehydrogenase)
- NKD1 (NKD inhibitor of Wnt signaling pathway 1)
- VIM (vimentin)
- TMSB10 (thymosin beta 10)
- MACF1 (microtubule actin crosslinking factor 1)
- MCL1 (MCL1 apoptosis regulator, BCL2 family member)
- RPS8 (ribosomal protein S8)
- RPS16 (ribosomal protein S16)
- RPL35A (ribosomal protein L35a)
- PTMA (prothymosin alpha)
- ROBO2 (roundabout guidance receptor 2)
- SNX9 (sorting nexin 9)
- ITGA6 (integrin subunit alpha 6)
- PSD3 (pleckstrin and Sec7 domain containing 3)
- DPP10 (dipeptidyl peptidase like 10)
- MYOF (myoferlin)
- NAV2 (neuron navigator 2)
- PABPC1 (poly(A) binding protein cytoplasmic 1)
- WASF2 (WASP family member 2)
- HSP90B1 (heat shock protein 90 beta family member 1)
- STAG2 (STAG2 cohesin complex component)
- EEF2 (eukaryotic translation elongation factor 2)
- SND1 (staphylococcal nuclease and tudor domain containing 1)
- RPLP2 (ribosomal protein lateral stalk subunit P2)
- RPLP1 (ribosomal protein lateral stalk subunit P1)
- SRRM2 (serine/arginine repetitive matrix 2)
- LIMS1 (LIM zinc finger domain containing 1)
- UBC (ubiquitin C)
- SMURF1 (SMAD specific E3 ubiquitin protein ligase 1)
- RPL26 (ribosomal protein L26)
- TANC2 (tetratricopeptide repeat, ankyrin repeat and coiled-coil containing 2)
- HSPA5 (heat shock protein family A (Hsp70) member 5)
- RPS12 (ribosomal protein S12)
- FTH1 (ferritin heavy chain 1)
- CDH13 (cadherin 13)
- PDE3A (phosphodiesterase 3A)
- DOCK4 (dedicator of cytokinesis 4)
- MAML2 (mastermind like transcriptional coactivator 2)
- MYO5B (myosin VB)
- DCBLD2 (discoidin, CUB and LCCL domain containing 2)
- PGK1 (phosphoglycerate kinase 1)
- RPL11 (ribosomal protein L11)
- HSP90AA1 (heat shock protein 90 alpha family class A member 1)
- JMJD1C (jumonji domain containing 1C)
- CEMIP (cell migration inducing hyaluronidase 1)
- FTL (ferritin light chain)
- AHNAK (AHNAK nucleoprotein)
- TPT1 (tumor protein, translationally-controlled 1)
- NAP1L1 (nucleosome assembly protein 1 like 1)
- FN1 (fibronectin 1)
- CALM2 (calmodulin 2)
- CARD16 (caspase recruitment domain family member 16)
- MAP4 (microtubule associated protein 4)
- BIRC6 (baculoviral IAP repeat containing 6)
- AGAP1 (ArfGAP with GTPase domain, ankyrin repeat and PH domain 1)
- TRIO (trio Rho guanine nucleotide exchange factor)
- GPC6 (glypican 6)
- LAMB3 (laminin subunit beta 3)
- LDHA (lactate dehydrogenase A)
- LRRFIP1 (LRR binding FLII interacting protein 1)
- P4HB (prolyl 4-hydroxylase subunit beta)
- MAP4K4 (mitogen-activated protein kinase kinase kinase kinase 4)
- WSB1 (WD repeat and SOCS box containing 1)
- TCF7L2 (transcription factor 7 like 2)
- IGFBP3 (insulin like growth factor binding protein 3)
- POTEF (POTE ankyrin domain family member F)
- RPS6 (ribosomal protein S6)
- ARPC1B (actin related protein 2/3 complex subunit 1B)
- SAMD4A (sterile alpha motif domain containing 4A)
- PPFIBP1 (PPFIB scaffold protein 1)
- KCNQ5 (potassium voltage-gated channel subfamily Q member 5)
- GMDS (GDP-mannose 4,6-dehydratase)
- BRIP1 (BRCA1 interacting DNA helicase 1)
- DOCK5 (dedicator of cytokinesis 5)
- RPL19 (ribosomal protein L19)
- RBM25 (RNA binding motif protein 25)
- EZR (ezrin)
- SERPINE1 (serpin family E member 1)
- FMNL2 (formin like 2)
- TXNRD1 (thioredoxin reductase 1)
- S100A9 (S100 calcium binding protein A9)
- KHDRBS1 (KH RNA binding domain containing, signal transduction associated 1)
- VCL (vinculin)
- NR3C1 (nuclear receptor subfamily 3 group C member 1)
- GPHN (gephyrin)
- ASPH (aspartate beta-hydroxylase)
- INHBA (inhibin subunit beta A)
- CDC42BPA (CDC42 binding protein kinase alpha)
- ARHGEF12 (Rho guanine nucleotide exchange factor 12)
- SETD5 (SET domain containing 5)
- CD55 (CD55 molecule (Cromer blood group))
